Organism: Homo sapiens
Source: Harmonizome dataset CMAP Signatures of Differentially Expressed Genes for Small Molecules
Set type: small molecule perturbation
Association: gene-small molecule associations by differential expression of gene following small molecule perturbation
Measurement: gene expression by microarray

Increased expression (96):
- ABCC2 (ATP binding cassette subfamily C member 2)
- ADAM17 (ADAM metallopeptidase domain 17)
- ADAMTS13 (ADAM metallopeptidase with thrombospondin type 1 motif 13)
- AKAP8L (A-kinase anchoring protein 8 like)
- AKR1C4 (aldo-keto reductase family 1 member C4)
- ALDH1L1 (aldehyde dehydrogenase 1 family member L1)
- ALDH3A1 (aldehyde dehydrogenase 3 family member A1)
- APBA1 (amyloid beta precursor protein binding family A member 1)
- APBB2 (amyloid beta precursor protein binding family B member 2)
- ARVCF (ARVCF delta catenin family member)
- ATP2A3 (ATPase sarcoplasmic/endoplasmic reticulum Ca2+ transporting 3)
- CACNB1 (calcium voltage-gated channel auxiliary subunit beta 1)
- CALD1 (caldesmon 1)
- CAPN5 (calpain 5)
- CASP2 (caspase 2)
- CD200 (CD200 molecule)
- CES3 (carboxylesterase 3)
- CHM (CHM Rab escort protein)
- CHRNA2 (cholinergic receptor nicotinic alpha 2 subunit)
- CHST1 (carbohydrate sulfotransferase 1)
- CILP (cartilage intermediate layer protein)
- CLCA1 (chloride channel accessory 1)
- COL4A3 (collagen type IV alpha 3 chain)
- CSHL1 (chorionic somatomammotropin hormone like 1)
- DACH1 (dachshund family transcription factor 1)
- DIO2 (iodothyronine deiodinase 2)
- DPF1 (double PHD fingers 1)
- DPYS (dihydropyrimidinase)
- ELP6 (elongator acetyltransferase complex subunit 6)
- ENTREP1 (endosomal transmembrane epsin interactor 1)
- EPM2A (EPM2A glucan phosphatase, laforin)
- FLJ11292
- FRS3 (fibroblast growth factor receptor substrate 3)
- FUT2 (fucosyltransferase 2 (H blood group))
- GJA8 (gap junction protein alpha 8)
- GLYR1 (glyoxylate reductase 1 homolog)
- GMPR (guanosine monophosphate reductase)
- GNAZ (G protein subunit alpha z)
- GNL1 (G protein nucleolar 1)
- GPD2 (glycerol-3-phosphate dehydrogenase 2)
- GPR176 (G protein-coupled receptor 176)
- H2BC15 (H2B clustered histone 15)
- HCK (HCK proto-oncogene, Src family tyrosine kinase)
- HPGD (15-hydroxyprostaglandin dehydrogenase)
- HSPA6 (heat shock protein family A (Hsp70) member 6)
- IFT122 (intraflagellar transport 122)
- ING2 (inhibitor of growth family member 2)
- IPCEF1 (interaction protein for cytohesin exchange factors 1)
- IRAK3 (interleukin 1 receptor associated kinase 3)
- ITGA10 (integrin subunit alpha 10)
- KCNK12 (potassium two pore domain channel subfamily K member 12)
- KHDRBS2 (KH RNA binding domain containing, signal transduction associated 2)
- KMO (kynurenine 3-monooxygenase)
- KRT19P2 (keratin 19 pseudogene 2)
- LIG4 (DNA ligase 4)
- LPXN (leupaxin)
- LSM14B (LSM family member 14B)
- MAOA (monoamine oxidase A)
- MAPRE3 (microtubule associated protein RP/EB family member 3)
- MEF2C (myocyte enhancer factor 2C)
- MPP2 (MAGUK p55 scaffold protein 2)
- NAAA (N-acylethanolamine acid amidase)
- NCOA2 (nuclear receptor coactivator 2)
- NEB (nebulin)
- NFKBIB (NFKB inhibitor beta)
- NUMA1 (nuclear mitotic apparatus protein 1)
- OAS1 (2'-5'-oligoadenylate synthetase 1)
- OCA2 (OCA2 melanosomal transmembrane protein)
- OR10C1 (olfactory receptor family 10 subfamily C member 1)
- OTUD4 (OTU deubiquitinase 4)
- PAPOLA (poly(A) polymerase alpha)
- PDGFA (platelet derived growth factor subunit A)
- PIP (prolactin induced protein)
- PRMT2IP (PRMT2 interacting protein)
- PRSS16 (serine protease 16)
- PSG4 (pregnancy specific beta-1-glycoprotein 4)
- RAD51 (RAD51 recombinase)
- RBM3 (RNA binding motif protein 3)
- RGS12 (regulator of G protein signaling 12)
- RNF170 (ring finger protein 170)
- RUNX1 (RUNX family transcription factor 1)
- SEMA4G (semaphorin 4G)
- SGSM3 (small G protein signaling modulator 3)
- SLC15A1 (solute carrier family 15 member 1)
- ST8SIA3 (ST8 alpha-N-acetyl-neuraminide alpha-2,8-sialyltransferase 3)
- SULT1B1 (sulfotransferase family 1B member 1)
- SYBU (syntabulin)
- SYNPO (synaptopodin)
- TAOK2 (TAO kinase 2)
- TBC1D8 (TBC1 domain family member 8)
- TUBA3C (tubulin alpha 3c)
- USP34 (ubiquitin specific peptidase 34)
- XIAP (X-linked inhibitor of apoptosis)
- ZNF358 (zinc finger protein 358)
- ZNF770 (zinc finger protein 770)
- ZNF862 (zinc finger protein 862)

Decreased expression (97):
ABTB2 ACYP1 ALPK1 ANKEF1 ARHGEF5 ASH1L ATAD3A ATAD5 B4GALNT1 C14orf132 C1orf159 CAPN1 CBX4 CCNO CD302 CEBPA CENPQ CEP85 CLDN15 CNGB3 CPPED1 DNAJC17 DUSP8 EHHADH EPHA2
FAAP24 GNL3LP1 GRAMD4 GTF3C5 GTPBP6 H2AJ KLHL26 KMT5A KREMEN2 LHPP LINS1 LMNB1 LZTFL1 MANBA MED15 METTL25B MMP9 MSANTD2 MUM1 NAV2 NDUFAF7 NKAIN1 NRSN2 PDZD8 PGP
PIP5K1C PLD3 POLH POLR3F PPP1R3C PTPRU RBL1 REST RNF2 RNF25 RP2 SERPINA3 SIK1 SLC25A23 SLC26A6 SLC35C1 SLC36A1 SLC38A12 SLC8B1 SNAPC2 SOX12 SPATA2L SPIDR TBL3 TESK1
TFB1M TIMM50 TLN1 TMA16 TMC5 TPST1 TRAPPC2 TRMU USP5 VASH1 VPS33A WDR4 WDR62 YBX2 ZNF219 ZNF468 ZNF552 ZNF573 ZNF668 ZNF7 ZNF767P ZNF778

Gene list: diclofenac-7215
